Organism: Homo sapiens
Source: Enrichr library LINCS L1000 Chem Pert
Set type: genes differentially expressed after treatment with a drug or compound
Resource: https://clue.io/

Up-regulated or higher (29):
- TFF1 (trefoil factor 1)
- DPYSL2 (dihydropyrimidinase like 2)
- PGD (phosphogluconate dehydrogenase)
- KAZN (kazrin, periplakin interacting protein)
- MFAP2 (microfibril associated protein 2)
- ICAM3 (intercellular adhesion molecule 3)
- CLU (clusterin)
- DNAJC12 (DnaJ heat shock protein family (Hsp40) member C12)
- RGS4 (regulator of G protein signaling 4)
- STAT1 (signal transducer and activator of transcription 1)
- TPD52L1 (TPD52 like 1)
- ADCY1 (adenylate cyclase 1)
- LTF (lactotransferrin)
- LDHB (lactate dehydrogenase B)
- GSTA4 (glutathione S-transferase alpha 4)
- LRRC17 (leucine rich repeat containing 17)
- CYBA (cytochrome b-245 alpha chain)
- CKS2 (CDC28 protein kinase regulatory subunit 2)
- SHC1 (SHC adaptor protein 1)
- CTTN (cortactin)
- ALDH2 (aldehyde dehydrogenase 2 family member)
- OPN3 (opsin 3)
- MAGED1 (MAGE family member D1)
- TEX10 (testis expressed 10)
- GPM6B (glycoprotein M6B)
- SLPI (secretory leukocyte peptidase inhibitor)
- LAMP5 (lysosome associated membrane protein 5)
- CDH11 (cadherin 11)
- AKR1B1 (aldo-keto reductase family 1 member B)

Down-regulated or lower (43):
- DDIT4 (DNA damage inducible transcript 4)
- LGALS4 (galectin 4)
- LYZ (lysozyme)
- CALM3 (calmodulin 3)
- GPNMB (glycoprotein nmb)
- RGCC (regulator of cell cycle)
- HLA-DPA1 (major histocompatibility complex, class II, DP alpha 1)
- CD36 (CD36 molecule (CD36 blood group))
- EPAS1 (endothelial PAS domain protein 1)
- PLN (phospholamban)
- HOXB2 (homeobox B2)
- FLT1 (fms related receptor tyrosine kinase 1)
- VEGFA (vascular endothelial growth factor A)
- LPAR6 (lysophosphatidic acid receptor 6)
- SERPINE1 (serpin family E member 1)
- LAPTM5 (lysosomal protein transmembrane 5)
- RAI14 (retinoic acid induced 14)
- HBB (hemoglobin subunit beta)
- CLEC2B (C-type lectin domain family 2 member B)
- CPE (carboxypeptidase E)
- ACTG2 (actin gamma 2, smooth muscle)
- IGL (immunoglobulin lambda locus)
- IGKC (immunoglobulin kappa constant)
- POSTN (periostin)
- DIPK1A (divergent protein kinase domain 1A)
- MCAM (melanoma cell adhesion molecule)
- ORC1 (origin recognition complex subunit 1)
- RNASE6 (ribonuclease A family member 6)
- CRABP2 (cellular retinoic acid binding protein 2)
- TENT4A (terminal nucleotidyltransferase 4A)
- TNFRSF21 (TNF receptor superfamily member 21)
- NT5E (5'-nucleotidase ecto)
- HLA-DRB1 (major histocompatibility complex, class II, DR beta 1)
- MYOF (myoferlin)
- CD74 (CD74 molecule)
- SUPV3L1 (Suv3 like RNA helicase)
- AHNAK2 (AHNAK nucleoprotein 2)
- CD93 (CD93 molecule)
- HLA-C (major histocompatibility complex, class I, C)
- PXN (paxillin)
- TM9SF3 (transmembrane 9 superfamily member 3)
- NRP1 (neuropilin 1)
- MYH11 (myosin heavy chain 11)

Gene list: LJP007 HEPG2 24H-SB-525334-0.37
